Set: FOXA1
Species: Homo sapiens
Database: Harmonizome dataset LINCS L1000 CMAP CRISPR Knockout Consensus Signatures
Description: forkhead box A1. This gene encodes a member of the forkhead class of DNA-binding proteins. These hepatocyte nuclear factors are transcriptional activators for liver-specific transcripts such as albumin and transthyretin, and they also interact with chromatin. Similar family members in mice have roles in the regulation of metabolism and in the differentiation of the pancreas and liver. [provided by RefSeq, Jul 2008] (NCBI Entrez Gene Database, 3169)
Link: https://ncbi.nlm.nih.gov/gene/3169
Set type: gene perturbation
Association: gene-gene associations by differential expression of gene A following perturbation of gene B
Measurement: gene expression by L1000 assay

Increased expression (249):
S100A8, RPS4Y1, AQP3, KRT23, S100A7, SDC1, CRISP3, CXCL9, TXNDC9, MAGEA3, KRT5, S100A9, FZD6, ALCAM, MYBL1, KRT17, PSCA, SEMA3C, GNAS, ELF5, RAI14, CSF2RB, CLC, KRT15, CYP1B1,
MDFIC, GPNMB, XPO7, MFAP3L, PLAT, S100A2, PRG2, UPK1B, WT1, PFN2, SERPINB3, GABRP, MNAT1, MSMB, PRKD3, AMIGO2, TIA1, ANKRD46, GBP1, KAT2B, CBR4, CLCA2, QPCT, GGH, CLDN10,
HNMT, MARCKSL1, MINPP1, CXCL11, KRT14, APOL1, CXCL14, PERP, LCN2, OSBPL3, KRCC1, DPYD, CD59, TOX3, EVI5, SLC2A10, CCL5, DIPK1A, TMEM45A, KRT6A, ANXA1, CD38, SPRR1B, TCTA, HNRNPH3,
DENND1B, MUC16, ASF1A, IKBKE, CHI3L1, ARID4B, SS18L1, MBOAT2, CXCL10, LUM, USP6NL, MPZL2, APPBP2, SLC6A14, LY75, ALDH5A1, WIPF1, TYRP1, PIP5K1B, EIF1AY, VCAM1, ATP7B, SRGN, SPART, INSIG2,
YTHDF1, PROM1, GCH1, AHNAK2, YPEL5, SUPV3L1, PIR, MOSPD1, TMEM106B, KANK1, COL3A1, CCPG1, SLAMF7, INPP4A, SEMA4C, FAM3C, GALNT1, RAPGEF2, SORL1, ENOPH1, CCN2, IGFBP1, ALG6, PAH, CALML5,
SFRP1, SIX2, AKT1, STEAP3, CSGALNACT1, MAP4K3, COL11A1, HCRTR1, TRAPPC8, RRS1, KDM5D, SLPI, SUCO, SIK1, GPR137B, P4HA1, NCOA1, YES1, CD40, HCRT, CD46, HLA-DQA1, ACAP2, SNAI2, NEDD4,
CD58, GCLM, RO60, MBD2, GOLGA8A, BBOX1, TFDP1, FHOD3, TRMT1L, WNT5A, LRRC8B, FABP4, DNAAF5, CYB5R1, CKAP4, ADD3, GZMA, DNAJA1, LAPTM4B, ARG1, CLIC3, LGALS13, KCNN4, OSBPL10, SRI,
RASGRP1, FBXO21, DDHD2, SLC12A1, IDO1, RCAN1, KPNA3, SLF2, TOR1AIP1, EMC2, HS2ST1, PPP1CB, ATMIN, SLC7A1, TMEM165, OXCT1, CYB561, TFR2, PALMD, MCTP2, JCHAIN, RSAD2, RAP2A, TSLIG3A, LMAN1,
OPTN, PIGN, MTDH, CCSER2, UXT, PRKCI, ATP11B, SPRR3, GZMB, WFS1, GLS, ACVR2A, ENTPD4, STAM2, TP63, CYP2A6, TUT4, IARS2, IQCE, TRAPPC10, GATA2, PRP4K, CDK14, ORC1, E2F5,
WIPI1, KRT13, PHTF2, CFH, MYH10, UXS1, CELSR1, GPR87, EOGT, TUBB4B, PLA2G4A, USP32P2, BTG3, RANBP6, SLC38A4, CYP4A11, AGL, CLIC5, GZMK, ANKRD27, SPAST, VTCN1, IDH2, SLC9D1

Decreased expression (249):
CDC42, AGR2, THBS4, TFF1, MGP, CA2, DLST, IL17RB, ADIRF, SERPINA1, PLA2G2A, KRT19, LGALS4, ASS1, FHL1, REG1A, CTSZ, C2CD5, MUC2, IGFBP2, CST3, CRYAB, SPINK4, CRIP1, F13A1,
MT1E, CA12, HSPB8, ZNF721, GAB2, HEATR1, IRS2, FMOD, SLC12A2, TSPAN7, RBM47, IRF8, FCGBP, HIRA, MAOA, STC2, ABCC3, ACTC1, KRT18, CD93, CLCA1, MFAP4, LMNB1, RGS5, DMBT1,
EIF5A, VDAC1, NPIPB3, CHGB, SPINT2, IFI6, LSM5, KCTD12, BTF3P11, GALNT12, PGC, GPX3, ENPP2, BAG3, ACKR1, UGDH, CHRDL1, ADAMTS1, CD14, ABCG2, CFD, IL6ST, AHNAK, OPHN1, APOLD1,
SLC2A3, HOXB6, VWF, CDH17, HERPUD1, MYO5C, GPC3, WFDC2, REG3A, MEN1, GJA1, MYBPC1, ZW10, DHDDS, MYL6B, REEP1, SCD5, CEACAM6, SLC26A3, PTGIS, KLF6, MT1M, GPX2, CTNNB1, AKR1B10,
COL4A2, ATP5MC2, DDR2, AOC1, KHDRBS3, HNRNPA0, EIF2S3, F12, VSIG4, DES, ERP29, CD99, ATP2B1, SLN, KLF4, SLC1A3, TFPI2, S100A10, ZBTB35, ITGA7, KRT8, SUV39H1, CX3CR1, CYBB, IGFBP4,
DMAC2L, HMGCS1, CLDN5, ETS1, MGLL, SLC2A5, AP1S1, TENT5A, FST, MID1, DNAJC7, GLUL, STMN2, CLEC11A, NPY, RPS26, EDN3, DNAJC15, SNAP25, CLDN7, ASRGL1, OLA1, TPD52L1, PGGHG, DDIT3,
OXA1L, NEFM, FKBP5, SH3TC1, RAMP3, FGFBP1, PYCARD, FGFR1, TPSAB1, MX1, FOXF1, SERPINE2, TCF7, EPS8L3, GPA33, PGD, ABCF1, RCAN2, NEAT1, XIC, RNASE6, ORMDL2, IFITM1, PQBP1, CA4,
RBM34, MS4A6A, CACNA1A, CORO1C, AREG, MAFB, TIMM9, APOA1, UCHL1, MAPT, TTC39A, GRK5, GUSBP3, EMP1, SELENOP, DKK1, CDC42SE1, PDAP1, KCNJ2, SPON1, ITPK1, ZNF652, CDC45, SULT1C2, RNASET2,
ATP1A2, EDN1, SPINK2, JAM3, DCHS1, GAS6, RAP1GAP2, EFNB2, GLA, COLEC12, CHN2, TFF3, PFDN6, SPARCL1, SLC25A5, AP2B1, SPRED2, SEMA3A, PHB1, MYO1B, INSR, COX7A1, CEBPG, SERPINB1, CAV1,
CASP2, DDOST, GPR183, HAUS2, DIP2A, CD248, TNNT1, MMP3, BMP2, HSPA1A, DDAH2, RNF128, PRR11, LRRFIP2, GCNT3, NPTX2, PELI2, TESC, CNOT2, CLDN15, INSL3, CARD10, SPRY4, SPRY2
